Organism: Homo sapiens
Source: Enrichr library LINCS L1000 Chem Pert Consensus Sigs
Set type: genes differentially expressed after treatment with a drug or compound
Resource: https://maayanlab.cloud/sigcom-lincs/#/Download

Up-regulated or higher (243):
SORBS2, DUOX2, CCL19, CLDN7, VEGFA, PDLIM3, ACADVL, MIOS, PUDP, REG1A, IFITM3, PDZRN3, PSD3, PRUNE2, LXN, TARDBP, SEMA3B, REPIN1, MICAL1, TRPM2, RAP1GDS1, MOCOS, GRAMD4, CD40, GPX1,
IFITM1, PCNA, ITGB1, TRPA1, KANK2, PIK3R3, CHMP4A, LAMB1, AGT, NKG7, TRAF5, FAM53B, RARRES1, SAMD4A, PCSK1, TSC22D1, DEFA5, COL16A1, POLG2, GPR18, MCAM, ACTC1, TNC, ACTA1, IPO5,
DNAJA1, LEF1, PHLDA1, CD72, P2RY14, FOXF1, GALC, PSCA, TSPAN12, ECM1, CLIP3, DLD, SCG5, ZCCHC24, LGALS3BP, TFF1, GZMK, TBC1D4, PTK2B, TCIM, ENO3, PAN2, TPM1, AMZ2, KMO,
TMEM176B, GNAS, TBC1D16, COL6A2, LPXN, TMEM243, SFN, PLPP3, IL1B, KYNU, CYBA, MMP11, MEIS1, GALNT7, SATB2, TMC6, NFE2L2, C3, TADA3, DES, TYMS, TPCN1, ANKRD10, CALD1, IGFBP4,
GOLGA8A, CAPZA2, AGR2, STC1, RHOBTB3, ADCY1, PNN, S100P, SPINK4, CCL11, PDGFRA, YME1L1, AGPAT1, S100A4, KLRK1, CD19, JCHAIN, CD83, ROCK2, IDH3B, TTN, DMBT1, MEST, NNT, ABL1,
INPP5A, RARRES2, ID3, ID1, GMDS, CLDN4, ALDH1A3, PITX1, DUSP10, TRIB2, TMPRSS2, SERPINF1, C1S, SORD, PFKM, PAX5, MET, LSR, FXYD3, GPX3, LGALS2, CTSK, APOA2, ZDHHC6, TGM2,
MUC1, TSPAN13, IDO1, KDM7A, LPAR2, KCNE4, PLOD2, TSPAN1, DEFA6, PLXNB2, KDELR3, WFDC2, SLCO4A1, LUM, MPZL2, EHBP1, MLPH, SIK1, NCK1, PFKP, STK26, PTP4A1, QPRT, REG1B, MAP7,
MMP3, ZFP36L1, CXCL1, AKT1, RAMP1, SLC39A4, LCN2, ADAMTS1, NR4A1, AKR1B1, FASN, CCL20, EPHB2, MSRB2, MITF, CRISPLD2, WASHC4, CKB, HLA-DMB, GREM1, SVIL, PHYH, PLIN2, HSPA8, CD79A,
CITED2, MB, OSBPL10, CNPY3, BANK1, DLC1, CA12, SLC39A6, DGKD, IFITM2, PKIG, SLC7A5, CFB, TGFB1I1, ZDHHC4, TFF3, TFPI2, GSTT1, ACAA2, SERPINA5, SLC19A2, HNMT, ODC1, UPF3A, MPRIP,
LAT2, RAB17, MYO1D, GSDMB, ABCC3, ETS2, GPD1L, TCN1, MYBPC2, CXCL9, MARCKSL1, TGFBI, FXYD1, RUBCNL, DNAJC12, DNM1L, UBL3, S100A14

Down-regulated or lower (243):
ABCA3, ABCG2, ACAT2, ACOT9, ACVR1B, ADAT1, ADRB2, AHNAK, AIM2, AK4, AKAP7, AKR1B10, ALCAM, ALDH3B2, ANOS1, ANXA1, AQP1, ARHGAP29, ARHGEF3, ASPN, AZIN1, AZU1, BCAT1, BGN, BHLHE41,
BRD4, BST1, BTG3, CALCRL, CALML3, CAPN2, CARMIL1, CCN3, CCPG1, CD163, CD36, CD55, CD93, CDO1, CDSN, CIAO3, CLDN8, CLIC5, COL11A1, COMP, COXFA4L2, CRABP1, CRYBG1, CTTN, CX3CR1,
CXADR, CXCL14, CXCL8, CYBB, CYP1B1, DACH1, DAPK1, DEFB1, DEPP1, DHCR24, DNAJA3, DNAJC6, DOK5, DPYSL3, DSC1, DSG1, E2F2, EIF1AY, ELANE, EMP1, ERG, ETNPPL, ETV5, F13A1, F2RL1,
F5, FABP4, FAR2, FBP1, FBXW7, FGFR1, FGFR3, FKBP5, FLI1, FOXC1, FRMD4B, FRY, FZD6, GAB2, GASK1B, GCA, GIMAP6, GNAI1, GNS, GPC3, HECA, HERC5, HMOX2, HOPX, HOXB6,
HS3ST2, HSPA2, IDE, IDS, IFI27, IFI44, IFIH1, IFIT1, IFIT3, IKZF1, IL13RA2, IL6R, INSR, ITGBL1, JAG1, KDM5D, KLK10, KLK11, KRT1, KRT14, KRT15, KRT2, KRT23, LAMP3, LAPTM4B,
LAPTM5, LCE2B, LIMS1, LMO3, LRRN3, LSM5, LYPLA1, LYVE1, MAFB, MAOB, MCL1, MCOLN1, MCTP1, MEF2C, MERTK, MFAP3L, MNDA, MT1E, MT1G, MT1H, MT1HL1, MT1X, MT2A, MX1, MYBPC1,
MYH11, MYLK, NCF2, NDNF, NEFM, NELL2, NETO2, NFIB, NPR3, NRGN, NTRK2, NTS, OAS1, OAS2, OR51E2, OXTR, PAK1, PDGFC, PKP1, PLIN3, PLPPR4, POLR3G, PPP1R13B, PRKCH, PSAT1,
PTGS2, PTHLH, PTPRZ1, PTX3, PUF60, RAB3B, RAPGEF5, RASA4, RBM47, RIMBP2, RIPOR2, RORA, RPS4Y1, RRAS2, RSAD2, S100A10, S100A8, S100A9, S1PR1, SCGB1A1, SCGB1D2, SCGB2A2, SCN3B, SCRG1, SEL1L,
SELL, SFRP4, SFTPA2, SFTPB, SFTPC, SIRPA, SLAMF7, SLC16A1, SLC31A2, SLC7A1, SLC7A11, SLC7A7, SOAT1, SORL1, SPP1, SRGN, SSBP2, ST6GALNAC2, ST8SIA4, STAB1, STAR, STAT3, TFAP2C, TGFBR3, THBS2,
TIAM1, TLE4, TLR4, TM4SF1, TM4SF4, TMEM100, TNFSF10, TNIP1, TP63, TPD52, TRIM14, TWIST1, TXNDC9, TYRP1, UBE2E3, VEGFD, XAF1, ZFP36L2

Gene list: Cilomilast
